# CPC002 VCAP 24H-jte 013-10.0

Organism: Homo sapiens
Source: Enrichr library LINCS L1000 Chem Pert
Set type: genes differentially expressed after treatment with a drug or compound
Resource: https://clue.io/

Up-regulated or higher (46):
- AOC2 (amine oxidase copper containing 2)
- ARIH1 (ariadne RBR E3 ubiquitin protein ligase 1)
- ARL4C (ARF like GTPase 4C)
- ATP5PF (ATP synthase peripheral stalk subunit F6)
- ATP8A1 (ATPase phospholipid transporting 8A1)
- B4GALT1 (beta-1,4-galactosyltransferase 1)
- B9D2 (B9 domain containing 2)
- BABAM2 (BRISC and BRCA1 A complex member 2)
- BEX4 (brain expressed X-linked 4)
- BMP10 (bone morphogenetic protein 10)
- BTF3P11 (basic transcription factor 3 pseudogene 11)
- C1orf35 (chromosome 1 open reading frame 35)
- C2CD5 (C2 calcium dependent domain containing 5)
- CD3G (CD3 gamma subunit of T-cell receptor complex)
- CD4 (CD4 molecule)
- CHODL (chondrolectin)
- CLDN15 (claudin 15)
- COA1 (cytochrome c oxidase assembly factor 1)
- COL19A1 (collagen type XIX alpha 1 chain)
- CYP51A1 (cytochrome P450 family 51 subfamily A member 1)
- DMWD (DM1 locus, WD repeat containing)
- ECPAS (Ecm29 proteasome adaptor and scaffold)
- EFCAB11 (EF-hand calcium binding domain 11)
- EPAS1 (endothelial PAS domain protein 1)
- EPOR (erythropoietin receptor)
- ERG28 (ergosterol biosynthesis 28 homolog)
- HEMK1 (HemK methyltransferase 1, mitochondrial release factors N(5)-glutamine)
- HRH3 (histamine receptor H3)
- HTRA1 (HtrA serine peptidase 1)
- IDH2 (isocitrate dehydrogenase (NADP(+)) 2)
- KBTBD11 (kelch repeat and BTB domain containing 11)
- KIAA0319L (KIAA0319 like)
- LDHC (lactate dehydrogenase C)
- MEIS3P1 (Meis homeobox 3 pseudogene 1)
- MTMR7 (myotubularin related protein 7)
- NBR1 (NBR1 autophagy cargo receptor)
- PRKAA2 (protein kinase AMP-activated catalytic subunit alpha 2)
- SLC14A2 (solute carrier family 14 member 2)
- SPAG1 (sperm associated antigen 1)
- TALDO1 (transaldolase 1)
- TLK1 (tousled like kinase 1)
- UFM1 (ubiquitin fold modifier 1)
- ZSCAN18 (zinc finger and SCAN domain containing 18)
- ZSCAN2 (zinc finger and SCAN domain containing 2)
- ZSCAN5A (zinc finger and SCAN domain containing 5A)
- ZSWIM1 (zinc finger SWIM-type containing 1)

Down-regulated or lower (27):
- ABHD2 (abhydrolase domain containing 2, acylglycerol lipase)
- ABL1 (ABL proto-oncogene 1, non-receptor tyrosine kinase)
- ACSBG1 (acyl-CoA synthetase bubblegum family member 1)
- AGL (amylo-alpha-1,6-glucosidase and 4-alpha-glucanotransferase)
- ARHGAP28 (Rho GTPase activating protein 28)
- BIRC3 (baculoviral IAP repeat containing 3)
- CA12 (carbonic anhydrase 12)
- CD164 (CD164 molecule)
- CDKL3 (cyclin dependent kinase like 3)
- CGRRF1 (cell growth regulator with ring finger domain 1)
- CIB2 (calcium and integrin binding family member 2)
- CLEC1B (C-type lectin domain family 1 member B)
- CTBS (chitobiase)
- CYP3A43 (cytochrome P450 family 3 subfamily A member 43)
- FAM135A (family with sequence similarity 135 member A)
- GNG5 (G protein subunit gamma 5)
- GNPAT (glyceronephosphate O-acyltransferase)
- HMOX1 (heme oxygenase 1)
- IL1R1 (interleukin 1 receptor type 1)
- ITSN1 (intersectin 1)
- LILRB3 (leukocyte immunoglobulin like receptor B3)
- ME2 (malic enzyme 2)
- NR4A3 (nuclear receptor subfamily 4 group A member 3)
- PPP1R26 (protein phosphatase 1 regulatory subunit 26)
- SPDL1 (spindle apparatus coiled-coil protein 1)
- SYT11 (synaptotagmin 11)
- TLE1 (TLE family member 1, transcriptional corepressor)
